Organism: Homo sapiens
Source: Harmonizome dataset Carcinogenome Chemical Perturbation Carcinogenicity Signatures
Set type: small molecule perturbation
Association: gene-small molecule perturbation associations by differential expression of gene following small molecule perturbation
Measurement: gene expression by L1000 assay

Increased expression (6):
- SLC1A4 (solute carrier family 1 member 4)
- CXCR4 (C-X-C motif chemokine receptor 4)
- MAP2K5 (mitogen-activated protein kinase kinase 5)
- WIF1 (Wnt inhibitory factor 1)
- MAP3K4 (mitogen-activated protein kinase kinase kinase 4)
- BZW2 (basic leucine zipper and W2 domains 2)

Decreased expression (5):
- HEATR1 (HEAT repeat containing 1)
- KRT14 (keratin 14)
- PRPF4 (pre-mRNA splicing tri-snRNP complex factor PRPF4)
- YTHDF1 (YTH N6-methyladenosine RNA binding protein F1)
- ATP11B (ATPase phospholipid transporting 11B (putative))

Set: CRCGN015_MCF10A_48H:L11
resorcinol 32.43 um perturbation at 48 h in MCF10A (Carcinogenome)
